# Ivabradine (hydrochloride)_A-427

Organism: Homo sapiens
Source: Harmonizome dataset Tahoe Therapeutics Tahoe 100M Perturbation Atlas
Set type: drug perturbation
Association: gene-drug perturbation associations by differential expression of gene following drug perturbation
Measurement: gene expression by RNA-seq

Ivabradine (hydrochloride) perturbation in A-427 cell line (Tahoe Therapeutics)

Increased expression (100):
NHSL1 PDGFC YAP1 ROBO2 AHNAK MYL6 EIF4B ERBB4 ACTG1 DST POTEF NLGN1 CRIM1 NR5A2 DNAJC5 PCBP2 FSTL5 SFPQ ENO1 EHBP1 EIF4A1 BNIP3 HSP90AB1 PDE4D UCHL1
CLDND1 IMMP2L SNCA ITGBL1 NFKB2 RPL3 EDARADD RASAL2 FAT1 UAP1 TENM3 RPL4 MTCL1 RNF213 DNMT1 DIAPH1 MCL1 SYNE2 ZNF407 RERE P3H2 SRRM2 RAD51B NAV3 NOP2
KSR2 NFE2L1 RAP1GDS1 EEF2 ECT2 HMGA2 VCL FBL HNRNPR UNC13A DYNC1H1 DCTN1 CNTLN KLHDC4 POLD2 DOCK1 SYNCRIP IPO7 ALMS1 TMEM267 USP9X CEP112 CAMK1D PARD3B CALR
BIRC3 ANK2 ZNF618 ERC1 AK2 UBR4 YWHAQ KCNQ5 PCMTD2 KRT8 URI1 DENND1B EIF5AL1 CNOT9 FGF14 ARHGAP24 CRISPLD1 COL5A2 CSMD1 MAT2A DACH1 PKM KIF18B CEP43 AATF

Decreased expression (100):
- GAPDH (glyceraldehyde-3-phosphate dehydrogenase)
- VIM (vimentin)
- AREG (amphiregulin)
- SLC2A3 (solute carrier family 2 member 3)
- TMSB10 (thymosin beta 10)
- FTL (ferritin light chain)
- RPS2 (ribosomal protein S2)
- HSP90B1 (heat shock protein 90 beta family member 1)
- STARD4 (StAR related lipid transfer domain containing 4)
- RPS6 (ribosomal protein S6)
- SLC38A2 (solute carrier family 38 member 2)
- DCBLD2 (discoidin, CUB and LCCL domain containing 2)
- NIPBL (NIPBL cohesin loading factor)
- CALM2 (calmodulin 2)
- TXNRD1 (thioredoxin reductase 1)
- ITGB1 (integrin subunit beta 1)
- ATP5F1B (ATP synthase F1 subunit beta)
- JMJD1C (jumonji domain containing 1C)
- HNRNPA2B1 (heterogeneous nuclear ribonucleoprotein A2/B1)
- RPL19 (ribosomal protein L19)
- AP2B1 (adaptor related protein complex 2 subunit beta 1)
- VMP1 (vacuole membrane protein 1)
- H1-0 (H1.0 linker histone)
- FXR1 (FMR1 autosomal homolog 1)
- YBX3 (Y-box binding protein 3)
- CLTC (clathrin heavy chain)
- CCND1 (cyclin D1)
- MMP12 (matrix metallopeptidase 12)
- TPT1 (tumor protein, translationally-controlled 1)
- RPS8 (ribosomal protein S8)
- ACTR2 (actin related protein 2)
- HSP90AA1 (heat shock protein 90 alpha family class A member 1)
- HMGA1 (high mobility group AT-hook 1)
- RPL8 (ribosomal protein L8)
- RPL38 (ribosomal protein L38)
- RPL12 (ribosomal protein L12)
- RPL11 (ribosomal protein L11)
- EIF4A2 (eukaryotic translation initiation factor 4A2)
- RPLP1 (ribosomal protein lateral stalk subunit P1)
- LOC112694756 (uncharaterized LOC112694756)
- RPLP2 (ribosomal protein lateral stalk subunit P2)
- PPP6R3 (protein phosphatase 6 regulatory subunit 3)
- TPI1 (triosephosphate isomerase 1)
- RTN4 (reticulon 4)
- EIF1 (eukaryotic translation initiation factor 1)
- CUBN (cubilin)
- ERRFI1 (ERBB receptor feedback inhibitor 1)
- CNRIP1 (cannabinoid receptor interacting protein 1)
- TUBA1B (tubulin alpha 1b)
- ANKHD1 (ankyrin repeat and KH domain containing 1)
- ALDH1A1 (aldehyde dehydrogenase 1 family member A1)
- TAF1D (TATA-box binding protein associated factor, RNA polymerase I subunit D)
- VDAC1 (voltage dependent anion channel 1)
- PRRC2C (proline rich coiled-coil 2C)
- RPL26 (ribosomal protein L26)
- IL6ST (interleukin 6 cytokine family signal transducer)
- KTN1 (kinectin 1)
- HDLBP (high density lipoprotein binding protein)
- SERPINB2 (serpin family B member 2)
- KDM3A (lysine demethylase 3A)
- NFAT5 (nuclear factor of activated T cells 5)
- PCDH7 (protocadherin 7)
- NCOR1 (nuclear receptor corepressor 1)
- RAB1A (RAB1A, member RAS oncogene family)
- MGAT4C (MGAT4 family member C)
- RPS5 (ribosomal protein S5)
- RPL34 (ribosomal protein L34)
- FBXO11 (F-box protein 11)
- RPS19 (ribosomal protein S19)
- RPS13 (ribosomal protein S13)
- RPS16 (ribosomal protein S16)
- ARL6IP1 (ARL6 interacting reticulophagy regulator 1)
- SPAG9 (sperm associated antigen 9)
- NUCKS1 (nuclear casein kinase and cyclin dependent kinase substrate 1)
- OSBPL8 (oxysterol binding protein like 8)
- GOLGA4 (golgin A4)
- HSPB1 (heat shock protein family B (small) member 1)
- CSNK1A1 (casein kinase 1 alpha 1)
- SQSTM1 (sequestosome 1)
- DKK1 (dickkopf Wnt signaling pathway inhibitor 1)
- SCD (stearoyl-CoA desaturase)
- DHX36 (DEAH-box helicase 36)
- SETD5 (SET domain containing 5)
- RPS29 (ribosomal protein S29)
- ANKRD12 (ankyrin repeat domain 12)
- RPLP0 (ribosomal protein lateral stalk subunit P0)
- RPS23 (ribosomal protein S23)
- SEC62 (SEC62 preprotein translocation factor)
- UBE2K (ubiquitin conjugating enzyme E2 K)
- MYL12B (myosin light chain 12B)
- SMC4 (structural maintenance of chromosomes 4)
- FUS (FUS DNA/RNA binding protein)
- RPS24 (ribosomal protein S24)
- RPL32 (ribosomal protein L32)
- EDN1 (endothelin 1)
- PJA2 (praja ring finger ubiquitin ligase 2)
- IGF2BP3 (insulin like growth factor 2 mRNA binding protein 3)
- PIK3CA (phosphatidylinositol-4,5-bisphosphate 3-kinase catalytic subunit alpha)
- AP3B1 (adaptor related protein complex 3 subunit beta 1)
- PPP2R2A (protein phosphatase 2 regulatory subunit Balpha)
